Organism: Homo sapiens
Source: Enrichr library L1000 Kinase and GPCR Perturbations
Set type: genes differentially expressed after knockdown, knockout, mutation or overexpression of the named gene
Resource: https://clue.io/

Up-regulated or higher (300):
ABCA4, ABCA6, ABCC6, ABCD2, ABITRAM, ACADL, ACE, ACP5, ACTR8, ADAM15, ADCY9, ADGRG3, AKAP13, AKAP17A, AMPD2, AP3B1, APBB3, APCS, ARID5A, ASMTL-AS1, B9D1, BBS1, BCAP29, BMP6, BMPR2,
BPY2, BRME1, BTN2A1, C14ORF56, CA5B, CA6, CALCRL, CALD1, CASP6, CASS4, CBX8, CCDC40, CCDC47, CCT8L2, CD63, CD86, CDO1, CDYL, CEP192, CERK, CERS4, CFAP46, CFH, CHRNB3, CHST8,
CKAP4, CNNM2, COA7, COL10A1, COLQ, COQ7, COQ8B, CROCC, CSNK1D, CSTPP1, CTSZ, CYC1, DDR1, DDR1-DT, DECR1, DGKG, DLAT, DSTYK, DYRK1B, EEA1, EGF, EI24, EIF4G1, ENTPD7, ERN1,
ETV6, EVI5, EWSR1, EXOC5, F2RL2, FAAP100, FAM114A1, FAM124B, FAR2, FARS2, FGD2, FKBP6, FLII, FOLH1, FOLH1B, FOXB1, FRMPD1, FSCN2, FTO, FUBP1, FYCO1, GALNT3, GBP2, GC, GDF11,
GDF15, GFI1B, GHR, GNA13, GOLGB1, GOLT1B, GPR4, GRK4, GSDME, GSTM3, GSTM4, GUF1, H2AC15, H2BC11, H2BC6, H3C10, HDAC6, HERC2P3, HES2, HIC1, HIF3A, HLA-C, HLA-DRB4, HLA-G, HMGCS1,
HMOX2, HOXA5, HOXA7, HPS6, HRK, HS2ST1, HSD17B1, HSPA12A, IDUA, IFI35, IFNB1, IFT70A, IMPG2, INSL6, IVD, JHY, KCMF1, KCNF1, KCNQ4, KIAA0319L, KIF3B, KISS1, KLHL29, KRT19P2, KRT35,
KRT8P12, L3MBTL1, LILRB2, LIMK2, LIN7A, LMAN2, LMF2, LOC729164, LOC79999, LRRC3, LRRC42, MAD2L1BP, MAPK11, MATK, MBOAT7, MCM3AP, MEF2D, MKKS, MLLT10, MLST8, MMADHC, MMP27, MOCS3, MPST, MTM1,
MTNR1A, MTUS1, MTUS2, MUC6, MXRA8, MYCL, MYCNOS, MYL5, MYL9, NAB2, NAGPA, NAP1L4, NAT8B, NCF4, NECAB3, NECTIN2, NEU2, NINJ1, NOL7, NPAS1, NR2F6, NR4A1, NT5DC2, NTN1, NTN3,
NTRK2, NUDT6, OBSL1, ODF1, OPLAH, OR10C1, OR7A5, OTUD7B, P2RX6, P3H3, PCDHA5, PFKFB2, PFKFB3, PICK1, PIGT, PIH1D1, PKNOX1, PLCE1, PNO1, PNPLA2, POFUT2, POM121L2, PPFIA2, PPP2CB, PPWD1,
PRDM10, PRKD2, PRX, PSMB10, PTMS, PTPN14, PTPN21, PTPRA, PTPRN2, PXMP2, QKI, RAB27A, RAB6A, RAD50, RBL2, RBM12B, RFX1, RNF19A, RP2, RPGRIP1, RPS21, RSF1, RTN1, SCIN, SDC2,
SERHL2, SFI1, SH2B1, SHH, SLC24A1, SLC2A11, SLC2A3, SLC49A3, SLC4A5, SLC6A11, SMIM7, SP100, SRP14, SRPX2, SSX1, ST8SIA3, STAU2, SUPT7L, SYT17, TCEAL1, TKFC, TMBIM4, TMEM135, TMEM140, TMEM74B,
TPPP3, TRIO, TTC23, TTLL5, TTLL7, UBE2B, UCP1, VAV2, VN1R1, VRK2, WRN, XPNPEP3, YEATS4, YES1, ZBTB22, ZBTB25, ZFAND3, ZFP36L1, ZNF136, ZNF14, ZNF205, ZNF205-AS1, ZNF329, ZNF586, ZNRF4

Down-regulated or lower (300):
ANXA2, TNKS, CACFD1, MECR, SIRPB1, LYPLA2P1, SMG6, C1orf159, PACSIN2, LTB, POLA2, KBTBD4, SERGEF, ADGRB1, CEP170B, STOML2, RGCC, MAP6D1, CCDC28B, FIS1, DNA2, PFN1, RFC4, EIF1AY, HNF1B,
RCE1, TAOK2, CHAF1A, RBM19, TRAV8-3, SMG5, AMHR2, CDC14A, RPS29, U2AF2, TMEM186, SEC22A, ENTPD2, HTR1F, WDR18, CCR2, ZNF337, SUN2, CACYBP, CWF19L1, MPL, GFRA3, ACADVL, TTTY14, GSK3A,
CNTRL, SEMA4F, ZNF335, TRAPPC9, HTR6, RINT1, TNIP3, GP1BB, PUM3, XKR8, ARMC6, SPTBN2, COX10, POU6F1, CCT5, NPTX2, SRRM1, CENPM, DSN1, DUT, RECQL5, TTC39A, SESN1, EXOSC2, CCAR2,
PSMA2, CAMKK2, CUL2, PPP3CB, USP47, ATP6V1D, CACNG5, BRCC3, KLRD1, MVK, TLE4, CORT, KLHL7, GRM8, GLI1, IDH1, PSMD11, ABTB2, OSBPL10, ALKBH4, DDX51, ZNF410, IL22, VIPAS39, CBX5,
TBXT, RFPL2, PAOX, FASTK, SDHA, KCNQ1DN, LRRC8E, GBF1, ZBTB7A, PRKY, CDK5, CCN2, AGFG2, RPL23A, ARPC3, TUBB3, ENTPD6, NDUFA9, CEP85, ATP6V0E1, GPATCH3, SH3GL1, IGHG1, UTY, ADH7,
AP1G1, RPS2, GINS3, PRRC2B, GRWD1, ANKS1B, ADAM20, NPM3, ANXA13, PDZRN3, TOP3A, CPA4, NPHS2, ZNF613, DCAKD, SYT5, MRM1, C10orf88, MTCL2, ASCC1, RPN1, LRFN3, PRPF40A, DOCK5, CALCA,
NAA16, ADAM2, SRSF1, STRADA, CRY2, BORA, VDAC3, G6PD, GDAP1L1, PAX9, SCGB1D2, SMYD5, MBD3, SDC1, VPS4A, CDC25C, GLP1R, RPAP1, TNPO2, LSM2, ZNF212, DPF3, NRF1, ICA1, HDGF,
PEG10, SCGB2A1, GTF2H1, SSTR2, CCDC57, LSM12, POLDIP3, SMARCD1, CCHCR1, PEX13, PTGES2, MEPE, SLC38A1, KCNJ13, FZR1, GSTM1, ABI2, SAFB2, CELF1, KRT81, CEP97, SLC7A5, ZWINT, FGD1, UBE2G1,
EML3, IKBKG, RRP15, KDM1A, HCFC1, AGO3, SULT1E1, DDX47, ROM1, GP6, S100A6, MED16, FLT3LG, IMPDH2, ZNF35, EEF1A2, B4GALNT1, ENDOU, CD320, PSMG2, DUS4L, PTCD3, FAM66D, KIR2DL5A, TMPRSS15,
MET, TMSB10, GJA1, BCAT2, CLEC2D, ARAP1, ATP5MC2, RBM39, ACAP2, WDR3, ACRV1, PLXNA2, ANKRD40, RAD51AP1, NTSR1, PRORP, XPO4, INTS7, PLK3, GMEB1, PPP1R26, CORO7, RPL11, KAT8, THAP1,
CLEC4M, GNL3LP1, HAUS5, COL18A1, RPS16, RPS7, TRBV10-2, SLC27A5, CNOT1, ORC5, CABP5, CPAP, UBA6, POU2F1, TTC27, AKIRIN2-AS1, MCM10, TRAF2, SHBG, BAG6, CCDC85B, JMJD7, PIGQ, DPYSL4, POGLUT1,
TMPRSS11D, TAF1A, DLK2, RPL41, SHPK, LRRC61, CEP350, TIMP1, METTL5, PHOX2B, PFDN1, S100G, MICU1, SLC35F6, ZDHHC24, CIITA, PDCD6, RND3, PXMP4, MCPH1, ELK4, PAK4, RBM4B, WDR76, NUCKS1

Gene list: F2R knockdown 96h A549
